GBP4
Homo sapiens, Harmonizome dataset LINCS L1000 CMAP CRISPR Knockout Consensus Signatures

guanylate binding protein 4 (NCBI Entrez Gene Database, 115361)

Link: https://ncbi.nlm.nih.gov/gene/115361
Set type: gene perturbation
Association: gene-gene associations by differential expression of gene A following perturbation of gene B
Measurement: gene expression by L1000 assay

Increased expression (250):
E2F2, S100A10, HOXC6, RRS1, EIF5A, MAP7, EPCAM, SLC3A1, NPY1R, EIF5, TFF1, ITGA6, GLIPR1, HPRT1, CORO1C, CD1E, F13A1, GRB7, FXYD2, IFRD2, SERPINB5, GUCY1A1, KRAS, HMGCS1, ACE2,
BEX1, NPR3, CPVL, PDZK1, PIN1, TOX3, SULT1C2, MAFB, APOLD1, TFF2, HAVCR1, RAB5A, TNFRSF12A, DIPK1A, PXDC1, SKAP2, PWP1, KLF2, GINS4, FHL1, MDFIC, DAPK1, SERPINB6, CYB5A, R3HDM4,
ENPEP, ETS2, SMC1A, PDE2A, MCL1, TMEM176B, AP1S2, PMEPA1, VNN1, STC2, KHDRBS3, ALDOB, HOXB7, SPINK1, DEPP1, CTSE, CCDC86, EGR1, CD1D, RAP1GAP2, LDLR, PSAP, GAL, SLC17A3, RNFT1,
TXNIP, ALCAM, EFNB2, PDZK1IP1, TM4SF4, LGR5, ERP29, HMGCS2, OGFRL1, ASCL1, HSD17B2, CTDSP2, POLR2E, KRT7, CLGN, XPNPEP1, UGT2B28, APLP2, RNF14, CCDC198, PTGER4, CDR2, PSAT1, CARHSP1, TGFBR2,
FGL2, BAMBI, MARCKS, MBD2, BMP7, CTNNAL1, YTHDF1, TIMM13, DHX40, STC1, APOA1, HLA-DQA1, CCNC, NDFIP1, NEAT1, ANKMY2, SAMHD1, GATA6, NIBAN1, EDNRB, ADD3, DDIT3, SPAG4, ATP6V1C1, RNF128,
ITGB6, MYCN, CLDN15, XIC, TUBB2B, REG1A, ANXA10, MAGEA12, TLR4, CD1B, CCNG2, REG3A, POLG2, TSC22D2, DNAJA3, RIPK2, CTSZ, SLC6A8, FGF13, ARL14, ITPR3, TSPAN13, PHF10, ACTB, VCAM1,
BICC1, MED1, HNMT, CHEK1, DDIT4, ALDH8A1, H1-10, H2BC5, GPR88, LYN, NMD3, CASP10, ZNF652, CST1, PROM1, ELL2, SNTB1, RAB32, REEP1, GNA13, CEBPG, LMO3, GTF2H5, APOC3, ETNPPL,
CDC34, DARS1, NRXN2, SLC39A14, TAGLN2, IL18, SLC6A14, YWHAZ, OSBPL10, SCD5, AIM2, PTHLH, DEPTOR, CDV3, TTK, MICB, TENT5C, COX6C, POU4F1, PSMC3, PLAU, TPK1, AKIRIN1, GATC, INTS13,
ATF3, SLIT1, OR7E14P, SLC7A7, LGALS2, ARL6IP1, CX3CL1, GNG11, P2RX5, PCTP, KLF9, MAGEA3, SOD2, CCNA2, MPHOSPH6, ME2, TNFAIP8, FPGS, STK39, NUBPL, EIF3G, RMND1, MRPL33, ATP5F1D, GMDS,
CD59, FLNB, CDIPT, TRMT2B, ZNF721, TMPRSS2, PDCD2, GTPBP2, PRR7, MYO1B, PPA1, HECA, TUFT1, RFC5, DLST, TRIB3, CREBL2, UQCRB, UBE2H, RAB11FIP3, THBS1, CARD10, ADM, NR1D2, ISL1

Decreased expression (250):
PCNA, RPS4Y1, KDM5D, COL5A2, EIF1AY, APOD, ALOX5AP, CYP4B1, MUC5B, SLPI, C14orf132, HOPX, CA12, CHI3L1, SNAP25, TMX4, IFITM1, DDX3Y, SRGN, CLIC5, SLC23A2, S100P, PEG3, IL1R1, AKR1C2,
RGCC, IFITM3, HSPA2, ALDH3A1, LTF, PGD, SCGB2A1, MT1X, UGDH, MX1, MT1HL1, SPOCK2, TCTA, MEIS1, SPRY2, MLPH, FCGBP, TMEM230, IFI44L, IFITM2, ZIC1, MUC16, PTPRA, SIK1, MT1H,
JAG1, CRABP2, LCN2, TACSTD2, NQO1, CD74, PBX1, SLC24A3, PRPF4, COL16A1, INAVA, RRBP1, RIN2, COL1A2, SLC26A2, ZMYM2, MKKS, PDHX, MMP9, TIMP1, EXPH5, CDS2, CLEC11A, ISG15, BLTP2,
CD320, COL3A1, MBOAT7, BASP1, NOP56, COL6A3, TAGLN, A2M, AKR1C1, WWTR1, MT1G, MT2A, SCNN1A, PDLIM5, MACF1, GREB1, MYH10, G6PD, AKR1C3, CRABP1, MAVS, CD9, SPARC, DEGS1, MT1M,
MRC2, CAMSAP2, APMAP, ABCA8, ZFP36L1, SPARCL1, IL1RN, PLAUR, KAZN, UXS1, KLK6, ATP2A2, COL6A1, STK10, IFI44, NVL, CNTN1, CELSR1, RFTN1, CXCL8, ARNT2, VSNL1, TSPAN7, TCF4, SIRT3,
H1-2, SEC23B, PDE4A, CYP4F3, ADARB1, TALDO1, DCP2, PHTF2, ATRN, PFN2, UCHL1, NSG1, SNRPB, KCNJ2, CHST1, CEACAM7, GGH, TNS1, SERPINF1, SCGB1A1, MT1F, OLFM1, PTCH1, SMARCD3, BLNK,
AKR1B10, NR2F1, SELENBP1, CERK, KIF16B, CFH, NBL1, AMPD3, SEMA3C, RAPSN, SIRPA, AMPH, COL4A5, MSMB, BGN, AZU1, LAMA2, LTBP2, ENTPD1, TACC2, RARRES1, AKAP11, PER2, ADGRG2, AHCYL2,
RASSF2, DICER1, MICU2, TFRC, ZMIZ1, HAL, IRS2, COX7A1, RPIA, SYBU, CPOX, SKIC8, ZFPM2, MAGED1, MCM2, CALML3, CRNKL1, PCGF3, NSFL1C, TSNAX, S100A9, MTUS1, COL6A2, WFS1, CA4,
CTNND1, S100A11, LAMB1, CACNA2D2, ZBED2, RBPJ, LPAR1, PANK2, SERPINB2, PTGDS, DIP2C, GAS1, CAPG, TNNC1, PADI2, ISLR, ITM2A, WNT5A, TNPO1, CRISP3, IDH3B, SPEN, SPRED2, EDNRA, AKAP9,
AEBP1, ISYNA1, MREG, ZNF185, SLC43A3, SPON1, ADAM19, GINS1, ATXN1, KLK10, ITPRID2, AKR1B1, VAMP1, EPS15L1, CCL20, FANCL, NEFM, ZMYND8, BPI, DLK1, DEFA4, RNASE3, SKP2, NEBL, ACSL1
